# Tadalafil_A-427

Organism: Homo sapiens
Source: Harmonizome dataset Tahoe Therapeutics Tahoe 100M Perturbation Atlas
Set type: drug perturbation
Association: gene-drug perturbation associations by differential expression of gene following drug perturbation
Measurement: gene expression by RNA-seq

Tadalafil perturbation in A-427 cell line (Tahoe Therapeutics)

Increased expression (100):
ERRFI1 MGAT4C CCNL1 MED13L KDM3A XPO1 ECT2 MDM2 CDK17 NPM1 CHD1 TNPO1 PUM2 ZNF292 NEK7 EGLN1 ITGB1 ARHGAP12 BIRC6 CXADR TMEM41B EIF4A2 CPOX MARCHF6 MATR3
HNRNPH1 PPP2R2A CEP192 EPHA6 NDUFV2 THOC1 GASK1B MLLT10 BIRC2 NCKAP1 ADAM17 USP9X WAC OGA FXR1 NIPBL TXNRD1 ETNK1 KIF5B CDK19 KDM6A SPAG9 ZNF217 PPP4R1 TFG
HNRNPA2B1 RBM39 DHX36 DHX15 QKI CEP95 MAP3K2 NAMPT UBA6 TBK1 RICTOR SLC2A3 CAMTA1 TENT2 ATL2 ARRDC3 PJA2 TOP2A BRWD1 PNISR MEMO1 PICALM DYRK1A ATAD2B CNOT2
CLDND1 RBPJ ELF2 PDE4B SREK1 PPP6R3 AREG CDC73 SEC23A ZBTB11 ROBO1 RNF145 KLHL24 USP15 U2SURP PREPL ADAM9 PDK4 DNAJC13 CAND1 POLR2B PSME4 NBAS PNN RB1CC1

Decreased expression (100):
VIM, NLGN1, SEMA3A, GAPDH, HSP90AA1, SCD, PCDH7, HMGA2, ACTG1, EHBP1, TMSB10, DPYD, SEMA3C, NEBL, RAB7A, RIMS2, INTS6, EGR1, MSRB3, RASAL2, CMIP, TPT1, PITPNC1, HMGA1, ZNF804A,
CCN2, MYL12B, SRGAP1, ALDH1A1, DLC1, R3HDM2, TUBA1B, ANKS1B, HSP90B1, BPTF, TPI1, CUX1, SERPINB2, LRRTM4, SMURF2, EIF4G3, CUBN, ERC1, IMMP2L, SLC7A11, MARCHF4, CCND1, ERBB4, VTI1A, EXOC4,
RNF213, MAP1B, CEP112, GNB1, DST, PDE4D, PFN1, RABGAP1L, TGM2, MYL12A, LOC102724023, POTEF, DOCK1, AGAP1, NR5A2, PTMA, L3MBTL4, DTNA, CSMD3, LRRC23, OLR1, EEF2, BCHE, FTL, ZBTB20,
FOXP1, CELF2, ADIPOR2, LOC112694756, MTHFD1L, NABP1, MACF1, EGFR, NFAT5, IGF2BP2, AKAP12, TEAD1, PHACTR4, ITGA2, MTAP, TRAPPC9, PACS1, CALR, BIRC3, LRMDA, ANKRD12, DDIT3, STAU2, PCDH9, TFPI
